Organism: Homo sapiens
Source: Harmonizome dataset CMAP Signatures of Differentially Expressed Genes for Small Molecules
Set type: small molecule perturbation
Association: gene-small molecule associations by differential expression of gene following small molecule perturbation
Measurement: gene expression by microarray

Increased expression (98):
ARR3, SERPINA1, ZSWIM8, TMPO, GCAT, VDR, NRP1, MFSD12, FCGR2C, SRSF11, SMPD2, P2RX5, EDC3, NUDT2, CLSPN, ZC3H13, MLC1, SLF2, SCD, SLC25A16, RHOT1, DCN, FBXL15, LHB, PAX1,
ABL2, PCSK7, CCT6B, ZNF688, LSM5, NSUN5P2, APOBEC3C, RBM48, ZBTB40, ARID5A, TMEM143, HOXA11, CFAP410, SENP3, CKB, MACROH2A1, IL6ST, DDX28, SUPT6H, SPPL2B, MOCS2, VASP, CLCN6, SMAD3, CYB561,
NCR2, RPP40, ASMTL, LYST, PECAM1, GPSM3, GNB1L, HINFP, DOP1B, ICAM1, ZNF133, HIGD2A, SPIDR, TRADD, SMG5, RHOQ, CYP2B6, CHKA, PDCD4, RANBP10, QTRT1, TMEM63A, CITED2, AAAS, ATN1,
RASSF4, ELF2, TINF2, METTL13, ENC1, LIN7C, ATG5, AGRP, PBX2, PPFIA1, COMT, HNRNPU, NINJ2, PDS5B, DDX3X, H4C3, CALM1, PTGES, KRI1, NIPBL, MST1, FMNL1, NT5DC2

Decreased expression (97):
PRR3, WT1-AS, C1orf216, USP20, RPRD2, ACOT8, RNF123, TSEN34, PADI1, CHRNA2, FAM114A2, ACTR6, COMMD10, RPS6KB2, SREK1, CA7, LILRA6, GNG3, ZNF140, LBR, MUC3A, RBM15B, TIMM10B, RBM6, RBM47,
DYNC1LI1, UNC13B, ITPKC, NUBP1, HDAC9, PIP4K2C, PAK1IP1, ARB2A, BTNL3, LRRC42, ALPK1, NHEJ1, ZCCHC8, CUEDC2, ADRB2, H2BC12, TMEM135, TM7SF3, MCM10, TRAPPC11, TSPAN14, FRG1, BBOF1, H2AC25, GDF9,
RDH14, RNF146, TMPRSS6, RFWD3, UTP11, UBE2NL, MAGEF1, SLC39A1, ASCC1, LRIG2, AQP2, ISG15, KCTD3, ITGAV, PRDX3, MUL1, ASAP1, MICB, TSC22D1, WWP2, FAF1, MGLL, TMEM184B, WDR7, STAC,
FGF4, HMGN3, ERCC8, RBMS3, SH3GL1, NRIP3, BRCA1, PDLIM2, TARS2, DUSP11, GCA, CTDP1, PELI2, CD302, HSPA14, GTPBP3, CD2AP, RWDD3, TMEM53, APOC4, MRGBP, ABHD3

Set: aminophenazone-1376
